Organism: Homo sapiens
Source: KnockTF
Method: differential expression after knockdown or knockout of a transcription factor or cofactor; direction is not given

Most changed genes, in the source's order (500):
CCN4 CCL20 CDK1 TUBA1B PCLAF NCF2 CEMIP FAM111B PDCD1LG2 H4C13 ALOX5AP SKA3 H1-1 SPC25 H2BC14 CENPK H1-5 ARHGAP11A BRIP1 GABRA3 HAS2 HMMR ANP32E SMU1 CCL26
H2BC3 TOP2A APOBEC3B H3C1 NID2 TTK WDHD1 ALPL KIF23 H3C3 CA12 DTL INHBA BUB1B CKAP2L HEXB MELK CXCL8 NUSAP1 PBK DLGAP5 VEPH1 H2AC12 ELOVL6 TNC
NDC80 EIF3J DEPDC1 MKI67 CDK15 GLIPR1 FKBP14 ANLN CENPU FERMT1 TNFRSF9 GALNT15 FANCI GALNT12 DCPH1 MCUB LRRC17 NCAPG CCL2 TRHDE CHML VCAN ASPM H3C12 NID1
CCNB2 H3C10 SKA1 SERPINB7 KNL1 TEX15 H2AC8 NEXN KPNA3 SRPX2 IL6 RCN2 CRISPLD2 CENPF SERPINB2 TFAP2A ABRACL NTRK3 PRIM2 H2AC21 TPX2 SCD UHRF1 H4C4 LCP1
TRIP13 CTSO PRR11 LRRCC1 ANXA3 CDC6 NCAPH H3C11 HNRNPUL1 POLE2 SLC44A1 E2F7 H2AC16 CDA RRM2 H3C2 NEIL3 H2BC7 ARG2 ABI3BP MYBL2 DIAPH3 CIP2A SACS SPAG5
KCNQ5 UGT8 HEATR5A PRC1 MGAT4A COL15A1 SLC7A2 ERCC6L GGH CEP55 KRT34 H4C3 CPA4 RRM1 OPCML CCDC91 OSTF1 C11orf48 MIS18BP1 NFATC2 EDNRA WDR76 KIF14 CALHM5 NDC1
MAD2L1 NRP2 SIRPA PUS7L PSAT1 MNS1 MATN2 ALDH2 BLM KIF20B DSCC1 DLEU1 SGO1 RAD54B SIX1 GPX8 PAICS ADAMTS6 LAPTM5 PTX3 TUBA3E IGFBP5 H4C8 CD109 FGF5
MND1 EXO1 GLIPR2 ITGB3 MET FOXM1 CIT CENPP CDC45 RAD51AP1 MGC87042 SRP72 NUF2 PDGFC ADAM12 SPTLC3 ARHGDIB NCAPG2 POLA1 ASF1B IQGAP3 ADAMTS1 BUB1 CCT5 RFC4
ITPR2 KIF2C SGO2 ATAD2 LMAN1 CEP128 HTR1F ENPP2 GGCT NUCKS1 H2AC15 CCNA2 SUV39H2 STIL PAPPA RWDD4 CST7 TMX3 CGREF1 THY1 XRCC2 MGST1 CCNE2 FBXO5 CD274
TPMT FANCD2 HMBS LRRC49 STC1 EMC7 SPX RCN1 BMP2K DEK MCM10 IL31RA BRCA1 ITGA2 STK26 WNT5A STX11 ZWILCH MCM4 CHORDC1 AKR1C1 CCDC88A NUCB2 ATAD5 GINS3
KRT81 SLC4A4 TMEM87A PLEK2 NOC3L GINS2 TTC27 SLC2A3 TK1 MTFR2 P4HA1 IGSF9B DSN1 MCM8 KNTC1 BRCA2 RCC1 GOLGA4 PUDP CHRNA5 STK38L PARM1 HILPDA STAC AURKB
TMPO CYFIP2 NAA25 FTSJ1 CDCA8 SLC38A5 CCDC80 MTSS1 ANTXR2 SSR1 RAD51 SEL1L3 LSM1 UST RGS4 H2AC4 GINS1 GSDME PRIM1 MORC4 H2BC4 NTN4 TP53INP1 USP1 GFPT2
FAM216A CDC20 MOCOS LMCD1 SH3BGRL3 MT1L DIAPH2 LRP12 WNT7B LYPLA1 ARSJ SLC37A2 SYNC UBE2T GALNT2 GCSAML NMT2 COL6A3 MB21D2 PSME4 MTRF1L DSE MICAL2 SFT2D2 FXYD6
TGM2 ASPH SNRPD1 CDCA5 ADAMTSL1 NPAS2 ENAH PSIP1 HMGB2 HIP1 AFF2 ITPR3 SAT1 H2BC8 GMPR GALNT5 TICRR ARHGAP28 SASS6 MERTK BDKRB1 EVI2A POC1B CLU RFC3
RAP2A ATP1B1 MRAP2 HDGFL3 MPHOSPH9 DPH6 TWSG1 CLOCK TMEM154 IL1A TCEA3 SMYD3 CLSPN FKTN DTD2 HEXIM1 CXCL12 LMNB1 MME GOLT1B CXCL5 DDIAS TCF19 CNOT6 P4HA3
ELMO1 GABPB1 NEK2 TMEM45A GBP1 SLC25A51 PAPPA2 OAT LYAR ANKRD36BP1 KDELR3 LAMC2 H1-4 CDH13 PCOLCE2 GPX7 TMEM117 C1orf21 SUCLG2 IFIT1 KLHDC8B ABCC4 HYOU1 RBL1 SPCS3
LDLRAD3 NRG1 DNAJC9 ALDH1B1 FCF1 EVI2B CRIPT THOC7 NETO1 CKS2 POLD3 TYMS THBS2 BIRC3 PLAU RECQL PRMT3 SPP1 MRPS10 RPE TMEM123 MTFR1 GSPT1 NETO2 LYRM7
EEF2K UAP1 PRSS3 KCNMA1 MCU KIF18A ASAP2 TBC1D1 SMARCA2 RTL9 SRSF3 MCM6 CCDC34 PPP3CA SERBP1 FZD6 SERPINB4 ASIC1 SCLT1 HJURP RIDA RBP4 RSAD2 SH3PXD2B BIRC5
DPYSL3 FKBP1A ZNF532 CD82 CTBS RAB27B FIBIN CLMN SGMS2 UBA6 CDKN3 VRK1 JPX TLCD1 LRP8 POLA2 IL20RB ETS2 PDSS1 PLD5 GOLIM4 FAR2 PIGZ CHEK1 UBE2F
TUBB2A C3AR1 PCOLCE SLC25A23 JAG1 RANBP3L H2BC17 SEMA6D DONSON GON7 SLC35D4 CFAP418 MLF1 CALB2 PDK1 C1QTNF2 NDST1 NRP1 LRRC8C FGF1 RNASET2 DUT POLR1E FKBP7 ARL15

Perturbed factor: JUN (DataSet_01_230)
